# Highlights Significant Livers Alcoholic GSE143318 1

Organism: Homo sapiens
Source: Enrichr library RNAseq Automatic GEO Signatures Human
Set type: genes differentially expressed between conditions of a GEO RNA-seq study

Up-regulated or higher (250):
ABR, ACKR1, AEBP1, AFAP1, AKR1B10, AMPD3, ANGPTL2, ANKRD36, ANKRD36C, ANTXR1, ANXA1, APOBEC3C, ARFGEF3, ARHGAP18, ARL4C, ASPN, ATP8B2, BCL2, BHLHE41, BICC1, BNC2, C1orf198, CA12, CACNA1C, CAPG,
CBLB, CCDC102B, CCDC80, CCN4, CCND2, CD163L1, CD200, CD24, CDC42EP3, CDH11, CDK18, CEP170, CH25H, CHST11, CIITA, CLEC5A, CLSTN1, CMTM3, CNTRL, COL4A1, COL4A2, CPNE7, CRIM1, CRISPLD2, CRYBG2,
CSNK1E, CXCL1, CXCL12, CXCL6, CXCL8, CYBRD1, DACT1, DAGLA, DGKH, DISC1, DNAH2, DNAJC6, DNM1P47, DOK5, DPYSL2, DPYSL3, DTNA, DYNC2H1, EEF1A2, EEIG2, EFEMP1, ELAPOR2, ENTPD1, EPHA3, EPS8L3,
F2R, F2RL3, FAM133CP, FBLIM1, FGF7, FILIP1L, FLRT2, FMNL1, FMNL3, FRZB, FSTL3, GABBR1, GALNT17, GEM, GJA1, GLI3, GLS, GPC3, GPC4, GPNMB, GPR176, GPRC5B, GPRIN3, GXYLT2, HEYL,
HLA-DQA1, HSPA2, HSPB8, IGDCC4, IGSF3, INHBB, INPP4B, ITGA2, ITGA6, ITGAX, ITPR3, JAG1, JAM3, KCNE4, KIF21B, KIRREL1, KLHL29, KRT23, KRT87P, KSR1, LDHB, LHFPL6, LPAR6, LRRC1, LSP1,
LTBP2, LXN, LY75, MAML2, MCAM, MCTP1, MEF2C, MFAP4, MFSD6, MICAL1, MITF, MMP14, MOXD1, MRAS, MSC, MSRB3, MST1R, MTCL2, MTHFD2, MYO5A, MYOF, NALCN, NAP1L1, NAV3, NBEA,
NCAM1, NEDD9, NIBAN1, NLRP1, NOTCH3, OSBPL3, OXTR, PACS1, PAQR5, PCDHGB7, PCNX2, PDE9A, PDLIM3, PDP1, PDZK1IP1, PECAM1, PFKP, PGM2L1, PHACTR1, PHLDB1, PLAGL1, PLAU, PLEKHH2, PLVAP, PLXDC1,
PLXNA3, PMP22, PNMA8A, PRKG1, PTGDS, PTPN14, PTPRE, RAB11FIP1, RAB7B, RAPGEF5, RASAL2, RASEF, RASGRF2, RCAN3, RFLNA, RGS1, RIMKLB, RNF122, ROBO1, ROR2, RP11-382A20.3, RP11-403F21.4, RRAD, RTL8B, S100A11,
SEL1L3, SFXN3, SGCD, SGIP1, SLC25A24, SLC39A10, SLC6A6, SLCO2A1, SLCO3A1, SMOC2, SOX4, SOX9, SPECC1, SPP1, SPRY1, STC1, STING1, STK39, SULF1, SVEP1, SWAP70, SYNPO2, TANC2, TCF4, TGFB2,
THSD7A, TIAM2, TIMP2, TMEM156, TMSB10, TMSB4X, TNFRSF21, TNFSF15, TNXB, TP53BP1, TPM4, TRAF1, TRAF5, TTC9, UBE2Q2, UGCG, UNC5C, VCAN, VSIG2, WSB1, ZFP28, ZFP82, ZNF154, ZNF532, ZNF83

Down-regulated or lower (250):
AADAT, ABAT, ABCC6, ABRACL, ACAA1, ACACB, ACAD11, ACAT2, ACMSD, ACOX2, ACSL1, ACSS2, ACY1, ADGRA3, ADH6, ADI1, ADK, ADRA1A, AFMID, AGMAT, AGXT, AGXT2, AIFM1, AIG1, AKT2,
ALDH4A1, ALDH6A1, ALDH8A1, ANPEP, AOX1, APCS, ASB13, ASGR1, ATP11C, ATP5MC3, ATP5PF, ATP7B, BHMT2, C1RL, C2, C3orf85, C4BPA, C4BPB, C6, C8A, C9, CCDC196, CCDC69, CCS, CERS2,
CERS4, CFHR2, CFHR4, CFHR5, CFI, CIAO2A, CLEC1B, CMAS, COASY, COQ8A, CPB2, CRADD, CRAT, CRYL1, CTPS1, CYB5A, CYP4F11, DBI, DCAF6, DDC, DECR2, DERA, DEXI, DHCR24, DHRS4,
DNAJA3, DNAJC25, DPYS, EBP, EBPL, ECH1, ECHDC1, EI24, ENPP1, EPB41L5, ERG28, ESPN, ESRP2, ETFA, ETFDH, ETNK2, F11, F7, F9, FAHD2A, FANCC, FURIN, GCGR, GCHFR, GFRA1,
GHITM, GJB1, GLUD1, GNE, GNMT, GPHN, GRHPR, GRINA, HADH, HAO1, HBS1L, HIBADH, HJV, HP, HPN, HPX, HSD17B4, HSD17B6, HSDL2, HYAL1, IDH1, ILRUN, KHK, KLB, LCAT,
LPA, LRRC8D, LSS, LYRM1, MANEA, MAOA, MARCO, MASP2, MAT1A, MBNL3, MCCC1, MCCC2, MDN1, MFAP3L, MME, MOCOS, MOCS2, MPC2, MRPS18B, MRPS35, MSRB1, MTARC1, MTARC2, MTCH2, MTFR1,
MTHFD1, MTHFS, MTIF2, MTTP, MVK, MYO1B, NDUFC2, NDUFS1, NDUFS2, NDUFV2, NFS1, NIPSNAP1, NIT2, NLN, NR1I3, NSDHL, NUDT16, NUDT5, ORM1, ORM2, PAIP2B, PBLD, PC, PCBD1, PCCB,
PCSK6, PCYOX1, PCYT2, PDHA1, PDSS2, PEPD, PGD, PGM1, PGRMC1, PID1, PIPOX, PLPBP, PNPO, POLD2, POLDIP2, PPIF, PRADC1, PRDX3, PRDX6, PSD4, PYGL, QPRT, RARRES2, RDH11, RDH16,
REEP6, RIDA, RP4-608O15.3, RWDD2B, RXRA, SARDH, SC5D, SCP2, SDHB, SDHD, SELENBP1, SEPHS2, SERPINA10, SERPINA3, SERPINC1, SERPINF2, SGK2, SHMT1, SHMT2, SIGMAR1, SLC13A5, SLC17A2, SLC23A1, SLC25A20, SLC27A2,
SLC31A1, SLC35D1, SLC37A4, SLC38A4, SLC39A8, SLC39A9, SLC44A1, SLC67A2, SOD1, SPTBN2, STARD10, STEAP3, STRADB, SUCLG1, SUCLG2, SULT2A1, TACO1, TFR2, TIMM8A, TMEM220, TMEM97, TPST2, TSPAN6, TTC38, TTPAL

Study: GSE143318
